# CACNG1

Organism: Homo sapiens
Source: Harmonizome dataset LINCS L1000 CMAP CRISPR Knockout Consensus Signatures
Set type: gene perturbation
Association: gene-gene associations by differential expression of gene A following perturbation of gene B
Measurement: gene expression by L1000 assay

calcium voltage-gated channel auxiliary subunit gamma 1 (NCBI Entrez Gene Database, 786)

Increased expression (250):
DNAJA3, CA2, CHAC1, DEFB1, ADO, FABP4, EGR2, IFI27, NIBAN1, TNFSF10, AQP1, TFAP2C, STC2, CSRP2, ANXA1, ADIRF, LYPD1, NAB1, STAT3, EIF2S3, MXI1, KLK10, IFIT3, CPE, GPM6B,
H2AC6, STOM, KLK7, IL13RA2, CHN1, TPD52L1, CRCT1, MYO1C, MT1X, LUM, LAMP3, SET, GJA1, LMO2, HBB, CITED2, SPRR2B, ARNT2, ASS1, AQP3, IFIT1, IFI16, CD40, KLK8, KLK11,
NRN1, LAPTM4B, KRT13, SYNPO, IFI6, SPRR3, MOSPD1, SLC2A5, CXCR4, S100A7, CYP4B1, ALDH5A1, SERPINB4, CRYAB, H2BC5, RSAD2, CLEC2B, MMP10, LYRM2, ALCAM, MT2A, HHEX, ATP6V1G1, FRZB, CALML3,
HMGCS1, ARHGEF3, SH3GLB1, PRDX2, ALDH1A3, RND3, SLC30A1, TXLNA, NPY1R, GPRC5B, KLK13, CHIC2, SAMD9, LCP1, NCOA4, ANXA3, TENT5A, HSPD1, EGR1, ATF3, LOX, MX1, FGF13, SPRR1A, SARS1,
MID1IP1, SST, AIM2, FMO1, RSL1D1, HSPA4, KLK5, DAXX, SERPINB3, DOK5, GPR137B, TFPI, SERPINB2, MAP1LC3B, FGFR2, SLC6A8, RTN2, DNAJA1, IFIT5, SLC38A2, NMU, TFRC, FKBP4, KRT14, WNT5A,
ST13, MARF1, DNAJC6, SPRR1B, KCNJ16, PSAT1, ARG2, H2BC12, TM4SF1, CCDC6, NUDT4, ASNS, BEX3, SLPI, TARS1, OXTR, DCTN4, NRBF2, BCAT1, MCL1, SCEL, TMPRSS11E, PPBP, YIPF6, BICC1,
WARS1, ENTPD1, AK4, MT1F, KLK6, LY96, ORC1, PPL, ARID4A, RGCC, PTHLH, CAV2, DNAJB9, SPINK5, CFI, PDE4B, MNAT1, PDLIM1, HBD, HOXD1, RRAGD, LAPTM4A, RREB1, ANOS1, GRB7,
WDR26, CLU, CARMIL1, GULP1, SLC22A5, ITIH5, HILPDA, GTF2E1, CDC42SE1, PI3, RAPGEF2, DDX21, AGT, FASTKD3, H2BC21, FOXO1, APOBEC3A, SLC22A4, MFAP4, MALL, IRF7, RCAN1, HCRT, GMPR, PTPRK,
IFI44L, TAL1, FABP5, NES, ZEB1, ECM1, CAST, E2F5, IL24, PPP1R3C, UBE2J1, LY6D, MT1HL1, GNS, FZD6, EEF1A2, TPD52, CARHSP1, MTRR, DPYSL3, IFITM1, MFAP3L, KRT17, IL33R, C5orf22,
TFDP2, DNAJC12, RTP4, EMC3, ATP6V1D, XPNPEP1, ABLIM1, FOXC1, BEX4, PTPRZ1, PIGP, USP46, OSBPL11, CLIC5, MARCHF8, NXT2, SLC6A14, MT1G, CCT5, CRABP2, SHOC2, TCTA, EGFL6, CANX, TYRP1

Decreased expression (249):
SPRED2, TFF3, WDR7, LYN, GPX2, PAN2, ENC1, LSR, CDH1, LGR5, KRT8, EPCAM, ALDH1A1, KRT7, FBN2, EFHD2, EMP3, PCP4, GNA11, CD9, DGKZ, HSPB1, IKBKE, AMH, NUDT9,
AGR2, ACSL5, CST3, CAMKK2, RAPSN, PSD3, MMP12, PTK2B, CTSZ, RAB25, ABHD2, SLC4A4, FASN, SNRNP70, PEG3, EFNB2, ASRGL1, MMP9, MYH11, CAPG, PLOD2, ACAT2, OLFM4, LTF, ST14,
CUEDC1, EML3, HLA-DQA1, ABCC3, MGP, MMP7, MAOA, LMNB2, SERPINA1, ALDH3A1, PTPRD, MLPH, SFRP4, AGTR1, AGAP1, SORBS2, PTPRN2, RTN3, THAP12, KRT19, TBCD, TIMM17B, AOC1, PLAAT4, CLEC11A,
CCL20, CLDN4, FXYD6, CCND1, CCL19, LYZ, SKIC2, SERPINF1, SPG7, MMP1, POSTN, ERBB2, TFF1, THBS4, ENTPD6, CES1, AKR1C2, EXPH5, S100A4, RARRES1, GAS6, FOXA2, HMGB3, ARID1A, SLC27A5,
NEAT1, KCND3, TOX3, MCF2L, PNKP, SPRY2, SCNN1A, MED22, SMAD7, KRT20, UPF3A, CDC20, BRD2, SYNE1, RNH1, PAFAH1B3, MICAL1, NDRG2, SPINT2, PLAUR, CSNK1E, PTMS, LZTS3, MYO5C, KRT18,
CLDN3, NUDT11, H2AX, RAB20, SCD, AP1G2, SMTN, VPS16, MFHAS1, TSPO, CACNA2D2, RUFY3, FCGBP, BSPRY, AKR1C1, LMNA, TMC5, OTUB1, MUC5B, CRLF1, CCL5, TRAPPC6A, TRIM28, LGALS1, PGGHG,
CNTNAP2, ANXA6, ADGRF5, NFAT5, MBTPS1, MUC4, HMGB1, NPM3, TGFB1I1, C3orf52, PRKCZ, NPEPL1, H2AZ1, COL16A1, LEFTY1, VAV3, PRKCB, ESRP2, TESC, FCGRT, ZBTB20, TAF15, HMGB2, LSM7, DDX39A,
ARHGAP26, CA12, SLC44A4, TIMP3, ENO2, ABHD17A, SFTPA2, SLC39A6, COL9A3, CFTR, RAB40B, SCG5, STK26, TPSAB1, CPSF1, RCAN2, PPP1R14B, HGSNAT, IPO13, PSMD3, RAB15, PRRC2A, NR3C2, GNA14, CXCL9,
NDRG1, DYNC1LI2, DPP6, EPS8L3, AMT, CSNK1G2, ALDH2, CD3D, MAP2K2, DEF8, MINK1, TOMM40, APOC1, HS3ST2, CD8A, MMP14, MACROH2A1, VIL1, TRAPPC3, CLASRP, PCCA, KDELR1, GRAMD4, LUC7L3, ITGAE,
PPP1R9A, MBL2, TRPM4, FERMT1, TMEM14A, REG1A, CILP, TNFSF13, CREB3L1, CUL9, MS4A6A, ITM2C, PARM1, SLC47A1, DPM3, P4HTM, PFKL, ANGPTL4, DACH1, SSRP1, AMIGO2, SIVA1, EPHB4, PLLP

Link: https://ncbi.nlm.nih.gov/gene/786
